Set: CPD002 MCF7 6H-fomepizole-10.0
Species: Homo sapiens
Database: Enrichr library LINCS L1000 Chem Pert
Set type: genes differentially expressed after treatment with a drug or compound
Resource: https://clue.io/

Up-regulated or higher (52):
- MAGOHB (mago homolog B, exon junction complex subunit)
- ZNF821 (zinc finger protein 821)
- NR0B2 (nuclear receptor subfamily 0 group B member 2)
- DTNB (dystrobrevin beta)
- ALDH1A2 (aldehyde dehydrogenase 1 family member A2)
- PLEKHH3 (pleckstrin homology, MyTH4 and FERM domain containing H3)
- FPR1 (formyl peptide receptor 1)
- FAM234B (family with sequence similarity 234 member B)
- BICD2 (BICD cargo adaptor 2)
- BTK (Bruton tyrosine kinase)
- HTR2C (5-hydroxytryptamine receptor 2C)
- DYRK2 (dual specificity tyrosine phosphorylation regulated kinase 2)
- KAT7 (lysine acetyltransferase 7)
- DCUN1D4 (defective in cullin neddylation 1 domain containing 4)
- ADCY2 (adenylate cyclase 2)
- ID4 (inhibitor of DNA binding 4)
- DLG5 (discs large MAGUK scaffold protein 5)
- PHC1 (polyhomeotic homolog 1)
- CLCNKB (chloride voltage-gated channel Kb)
- DPF2 (double PHD fingers 2)
- HMOX1 (heme oxygenase 1)
- TAX1BP1 (Tax1 binding protein 1)
- POLR2I (RNA polymerase II subunit I)
- HBB (hemoglobin subunit beta)
- ADRA1A (adrenoceptor alpha 1A)
- KHDRBS3 (KH RNA binding domain containing, signal transduction associated 3)
- BECN1 (beclin 1)
- CAD (carbamoyl-phosphate synthetase 2, aspartate transcarbamylase, and dihydroorotase)
- ZNF83 (zinc finger protein 83)
- ITSN1 (intersectin 1)
- AP3S2 (adaptor related protein complex 3 subunit sigma 2)
- ISG20L2 (interferon stimulated exonuclease gene 20 like 2)
- DLG3 (discs large MAGUK scaffold protein 3)
- PIK3R4 (phosphoinositide-3-kinase regulatory subunit 4)
- KAZN (kazrin, periplakin interacting protein)
- ATP2C1 (ATPase secretory pathway Ca2+ transporting 1)
- IL16 (interleukin 16)
- CXCR4 (C-X-C motif chemokine receptor 4)
- TEX10 (testis expressed 10)
- INTS9 (integrator complex subunit 9)
- ACVR1B (activin A receptor type 1B)
- GATA3 (GATA binding protein 3)
- AKAP4 (A-kinase anchoring protein 4)
- IL27RA (interleukin 27 receptor subunit alpha)
- NRG1 (neuregulin 1)
- NR0B1 (nuclear receptor subfamily 0 group B member 1)
- RPS16 (ribosomal protein S16)
- IQCH (IQ motif containing H)
- FGA (fibrinogen alpha chain)
- ADCK2 (aarF domain containing kinase 2)
- MYO1F (myosin IF)
- GRID2 (glutamate ionotropic receptor delta type subunit 2)

Down-regulated or lower (38):
- SLC25A13 (solute carrier family 25 member 13)
- RASA1 (RAS p21 protein activator 1)
- GSDME (gasdermin E)
- PAK4 (p21 (RAC1) activated kinase 4)
- CCNL1 (cyclin L1)
- CYLD (CYLD lysine 63 deubiquitinase)
- EPHA7 (EPH receptor A7)
- ADAM17 (ADAM metallopeptidase domain 17)
- IGFBP1 (insulin like growth factor binding protein 1)
- CCDC40 (coiled-coil domain 40 molecular ruler complex subunit)
- C6orf62 (chromosome 6 open reading frame 62)
- ASIC2 (acid sensing ion channel subunit 2)
- HNRNPL (heterogeneous nuclear ribonucleoprotein L)
- PLEKHJ1 (pleckstrin homology domain containing J1)
- ACAA2 (acetyl-CoA acyltransferase 2)
- GRB10 (growth factor receptor bound protein 10)
- EDAR (ectodysplasin A receptor)
- ANKRD12 (ankyrin repeat domain 12)
- RASGRF1 (Ras protein specific guanine nucleotide releasing factor 1)
- TALDO1 (transaldolase 1)
- DHRS12 (dehydrogenase/reductase 12)
- ABCA1 (ATP binding cassette subfamily A member 1)
- SORBS3 (sorbin and SH3 domain containing 3)
- NFIB (nuclear factor I B)
- FN1 (fibronectin 1)
- BMP7 (bone morphogenetic protein 7)
- ASCL3 (achaete-scute family bHLH transcription factor 3)
- CD81 (CD81 molecule)
- DCPS (decapping enzyme, scavenger)
- CCDC33 (coiled-coil domain containing 33)
- CALM1 (calmodulin 1)
- DUSP7 (dual specificity phosphatase 7)
- HLF (HLF transcription factor, PAR bZIP family member)
- CCHCR1 (coiled-coil alpha-helical rod protein 1)
- CREB3L1 (cAMP responsive element binding protein 3 like 1)
- ALDH3A1 (aldehyde dehydrogenase 3 family member A1)
- HLTF (helicase like transcription factor)
- TANC2 (tetratricopeptide repeat, ankyrin repeat and coiled-coil containing 2)
